Organism: Homo sapiens
Source: Enrichr library LINCS L1000 Chem Pert
Set type: genes differentially expressed after treatment with a drug or compound
Resource: https://clue.io/

Up-regulated or higher (63):
- ADCY2 (adenylate cyclase 2)
- ADH5 (alcohol dehydrogenase 5 (class III), chi polypeptide)
- AP1S1 (adaptor related protein complex 1 subunit sigma 1)
- AP3S2 (adaptor related protein complex 3 subunit sigma 2)
- APOE (apolipoprotein E)
- ASB4 (ankyrin repeat and SOCS box containing 4)
- ASRGL1 (asparaginase and isoaspartyl peptidase 1)
- C2CD5 (C2 calcium dependent domain containing 5)
- CACNG4 (calcium voltage-gated channel auxiliary subunit gamma 4)
- CACNG5 (calcium voltage-gated channel auxiliary subunit gamma 5)
- CAV1 (caveolin 1)
- CBLL1 (Cbl proto-oncogene like 1)
- CCL25 (C-C motif chemokine ligand 25)
- CCR9 (C-C motif chemokine receptor 9)
- CD40 (CD40 molecule)
- CDH3 (cadherin 3)
- CDHR1 (cadherin related family member 1)
- CEP76 (centrosomal protein 76)
- CPA4 (carboxypeptidase A4)
- CPD (carboxypeptidase D)
- CYP2W1 (cytochrome P450 family 2 subfamily W member 1)
- DAPK1 (death associated protein kinase 1)
- DYNC2LI1 (dynein cytoplasmic 2 light intermediate chain 1)
- EI24 (EI24 autophagy associated transmembrane protein)
- ERVMER34-1 (endogenous retrovirus group MER34 member 1, envelope)
- FBXL12 (F-box and leucine rich repeat protein 12)
- FBXO9 (F-box protein 9)
- GAPDH (glyceraldehyde-3-phosphate dehydrogenase)
- GRID2 (glutamate ionotropic receptor delta type subunit 2)
- HEMK1 (HemK methyltransferase 1, mitochondrial release factors N(5)-glutamine)
- HNF4G (hepatocyte nuclear factor 4 gamma)
- HSD17B11 (hydroxysteroid 17-beta dehydrogenase 11)
- IGKC (immunoglobulin kappa constant)
- IRS4 (insulin receptor substrate 4)
- JUN (Jun proto-oncogene, AP-1 transcription factor subunit)
- KCNJ5 (potassium inwardly rectifying channel subfamily J member 5)
- L1CAM (L1 cell adhesion molecule)
- L1TD1 (LINE1 type transposase domain containing 1)
- MAPKBP1 (mitogen-activated protein kinase binding protein 1)
- NAP1L1 (nucleosome assembly protein 1 like 1)
- NPAT (nuclear protein, coactivator of histone transcription)
- PGAM1 (phosphoglycerate mutase 1)
- PIP (prolactin induced protein)
- PIP4K2A (phosphatidylinositol-5-phosphate 4-kinase type 2 alpha)
- PLCE1 (phospholipase C epsilon 1)
- POLR1HASP (POLR1H antisense, pseudogene)
- PPARG (peroxisome proliferator activated receptor gamma)
- PPP2R5D (protein phosphatase 2 regulatory subunit B'delta)
- PTK2B (protein tyrosine kinase 2 beta)
- PWP1 (PWP1 homolog, endonuclein)
- SIGLEC8 (sialic acid binding Ig like lectin 8)
- SNCA (synuclein alpha)
- TRIM13 (tripartite motif containing 13)
- UBQLN2 (ubiquilin 2)
- USP14 (ubiquitin specific peptidase 14)
- ZNF839 (zinc finger protein 839)
- ZNF84 (zinc finger protein 84)
- ZNF93 (zinc finger protein 93)
- ZNHIT1 (zinc finger HIT-type containing 1)
- ZNRF4 (zinc and ring finger 4)
- ZP2 (zona pellucida glycoprotein 2)
- ZPBP (zona pellucida binding protein)
- ZRSR2 (zinc finger CCCH-type, RNA binding motif and serine/arginine rich 2)

Down-regulated or lower (60):
- AMD1 (adenosylmethionine decarboxylase 1)
- CLEC1B (C-type lectin domain family 1 member B)
- MBTPS1 (membrane bound transcription factor peptidase, site 1)
- ANO10 (anoctamin 10)
- GRK3 (G protein-coupled receptor kinase 3)
- CDK2 (cyclin dependent kinase 2)
- FOLH1 (folate hydrolase 1)
- ARMH3 (armadillo like helical domain containing 3)
- BTD (biotinidase)
- CDC16 (cell division cycle 16)
- ARHGAP28 (Rho GTPase activating protein 28)
- PAFAH1B3 (platelet activating factor acetylhydrolase 1b catalytic subunit 3)
- SACK1E (scaffolding CK1 anchoring protein E)
- APAF1 (apoptotic peptidase activating factor 1)
- PCMT1 (protein-L-isoaspartate (D-aspartate) O-methyltransferase)
- EGFL6 (EGF like domain multiple 6)
- CBFA2T2 (CBFA2/RUNX1 partner transcriptional co-repressor 2)
- CMA1 (chymase 1)
- ALDOA (aldolase, fructose-bisphosphate A)
- RNMT (RNA guanine-7 methyltransferase)
- PKIG (cAMP-dependent protein kinase inhibitor gamma)
- CIAPIN1 (cytokine induced apoptosis inhibitor 1)
- CYP1A1 (cytochrome P450 family 1 subfamily A member 1)
- DLGAP4 (DLG associated protein 4)
- TRAM2 (translocation associated membrane protein 2)
- BCL6 (BCL6 transcription repressor)
- GUCY1A2 (guanylate cyclase 1 soluble subunit alpha 2)
- NAXD (NAD(P)HX dehydratase)
- NOTCH1 (notch receptor 1)
- FXYD3 (FXYD domain containing ion transport regulator 3)
- GPX7 (glutathione peroxidase 7)
- ADGRA2 (adhesion G protein-coupled receptor A2)
- SATB1 (SATB homeobox 1)
- OXCT1 (3-oxoacid CoA-transferase 1)
- NENF (neudesin neurotrophic factor)
- ARAP3 (ArfGAP with RhoGAP domain, ankyrin repeat and PH domain 3)
- HNRNPC (heterogeneous nuclear ribonucleoprotein C)
- GYG1 (glycogenin 1)
- CIZ1 (CDKN1A interacting zinc finger protein 1)
- ARMC8 (armadillo repeat containing 8)
- TGFBR2 (transforming growth factor beta receptor 2)
- CCL8 (C-C motif chemokine ligand 8)
- CNOT4 (CCR4-NOT transcription complex subunit 4)
- DCAKD (dephospho-CoA kinase domain containing)
- COX5B (cytochrome c oxidase subunit 5B)
- GNB3 (G protein subunit beta 3)
- BCL2 (BCL2 apoptosis regulator)
- ZSCAN2 (zinc finger and SCAN domain containing 2)
- CA12 (carbonic anhydrase 12)
- ATP8B4 (ATPase phospholipid transporting 8B4 (putative))
- EIF4EBP1 (eukaryotic translation initiation factor 4E binding protein 1)
- ARL1 (ARF like GTPase 1)
- ATP6V0A1 (ATPase H+ transporting V0 subunit a1)
- DNAJC9 (DnaJ heat shock protein family (Hsp40) member C9)
- IKBKE (inhibitor of nuclear factor kappa B kinase subunit epsilon)
- FAM120A (family with sequence similarity 120 member A)
- CLTA (clathrin light chain A)
- PPIG (peptidylprolyl isomerase G)
- ACOX1 (acyl-CoA oxidase 1)
- TIMM17B (translocase of inner mitochondrial membrane 17B)

Set: CPC006 MCF7 24H-artesunate-10.0
